Organism: Homo sapiens
Source: Harmonizome dataset NIBR DRUG-seq U2OS MoA Box Gene Expression Profiles
Set type: drug perturbation
Association: gene-drug perturbation associations by differential expression of gene following drug perturbation
Measurement: gene expression by RNA-seq

Increased expression (4):
- BUD31 (BUD31 spliceosome associated protein)
- RPS14 (ribosomal protein S14)
- MLF2 (myeloid leukemia factor 2)
- NT5DC2 (5'-nucleotidase domain containing 2)

Decreased expression (1):
ZNF740

Gene list: CB-52-IL46_0.1uM
Dose=0.1uM, 6-(4-Chloro-benzenesulfonylamino)-5-pyridin-3-yl-hexanoic acid; hydrochloride;0.5hydrate (Novartis, 10091337)
Link: https://pubchem.ncbi.nlm.nih.gov/compound/10091337
